# Parkinson's disease DOID-14330 human GSE19587 sample 1080

Organism: Homo sapiens
Source: Enrichr library Disease Perturbations from GEO
Set type: genes differentially expressed in disease samples or models against controls
Resource: http://www.ncbi.nlm.nih.gov/geo/

Up-regulated or higher (433):
A2M, ABAT, ABCA8, ACADM, ACADVL, ACSL3, ADM, AHSA1, ALDOA, ALMS1, AMD1, ANKRD36B, AP3S1, APOLD1, ARGLU1, ARL5A, ARL6IP5, ARL8B, ARMCX6, ATF4, ATP5F1E, ATP5IF1, ATP5PD, ATP5PF, ATP6V0E2,
ATP6V1A, ATP6V1F, ATP8B1, B3GNT1, BAG3, BAG6, BASP1, BCL6, BEX1, BEX4, BIRC2, BMI1, BTAF1, C19orf53, C3, CACYBP, CAMTA1, CAPNS1, CAPZA1, CARS1, CBX1, CBX3, CCP110, CD63, CD74,
CDKN1B, CDKN1C, CEBPB, CEBPD, CFHR1, CHORDC1, CIAO2B, CLDN5, CLDND1, CLK1, CLSTN1, CLU, CMPK1, CNDP2, CNN3, COL16A1, COPB1, COX5A, COX5B, COX6A1, COX6C, COX7A2, COX7B, COX7C, CPE,
CREG1, CSF1R, CSRP1, CST3, CTBP1, CTSB, CX3CR1, CYCS, CYFIP1, DAPP1, DAZAP2, DBT, DDIT4, DDX5, DENND5A, DIP2A, DNAJA1, DNAJB1, DOCK4, DTX4, DYNLL1, DYNLRB1, EDF1, EEF1B2, EFR3A,
EID1, EIF1B, EIF3CL, EIF3L, ELAVL4, ELMO1, ENO2, ERH, ETS2, EVI2A, FAM8A1, FANCL, FAU, FBXW12, FKBP4, FKSG49, FMR1, FOLR1, FYN, GAPDH, GDI1, GET1, GNAS, GNG11, GNG5,
GOLGA6L5P, GOLPH3, GPX4, GRIA2, GTF2IP1, GTF3A, H2AC6, H2AZ1, H3P6, HAUS2, HCLS1, HERC1, HERC2P9, HIGD2A, HLA-A, HLA-B, HLA-DMB, HLA-DPA1, HLA-DPB1, HLA-DRA, HLA-DRB1, HLA-DRB5, HMGN1, HMGN3, HNRNPA2B1,
HNRNPC, HOPX, HOXA5, HPCAL1, HSP90AA1, HSP90AB1, HSPA1A, HSPA1B, HSPA5, HSPA6, HSPA8, HSPB1, HSPB8, HSPD1, HSPE1, HSPH1, IFITM1, IFITM2, IFNGR1, INA, INPP5E, INPP5F, ISCU, ITM2A, ITM2B,
JAM2, JTB, KARS1, KAT2B, KCTD12, KDM5D, KIAA0930, KLHL2, LAPTM5, LARS1, LDOC1, LGALS3, LMO2, LOC100272216, LOC100507328, LOC399491, LOC728825, LRRC8D, LRRFIP1, LUC7L3, LZTS3, MAFF, MAP1A, MAP3K5, MAST3,
MAT2B, MATR3, MEA1, METTL9, MFF, MICU2, MIF, MIR124-1HG, MIR1244-3, MIR9-1HG, MKNK2, MLLT11, MNT, MOAP1, MORF4L2, MSRB2, MT1F, MT1G, MT3, MTERF3, MZT2A, MZT2B, NACA4P, NAP1L3, NBPF10,
NCOA4, NDRG4, NDUFA8, NDUFB1, NDUFB4, NDUFB8, NDUFC1, NDUFS5, NEFH, NEFL, NEMF, NGRN, NLRP1, NNAT, NOP53, NOTCH2NLA, NPIPA1, NPIPB5, NUCLEOLIN, NUPR1, OAZ1, OFD1, OLA1, OMG, OPHN1,
OSBPL8, P4HA1, PABPC3, PABPN1, PAK3, PAM, PCK1, PCNP, PCP4, PCSK1N, PDCD10, PDE4C, PDZD2, PEG3, PELI1, PFDN2, PFKFB3, PFKM, PGF, PHIP, PI4KAP2, PITPNC1, PKD1P1, PLOD3, PNISR,
PNMA1, PNMA2, PNRC1, PNRC2, POLR1B, POLR2J, POMP, PON2, PPA1, PPIB, PPP1CB, PPP1CC, PPP2CA, PPP3CA, PRNP, PRR11, PRUNE2, PSMG2, PTGES3, PTOV1, PTPRK, RAB13, RAB5IF, RAB6C, RANBP6,
RCAN2, REPIN1, RGCC, RGS2, RIN2, RLIM, RNASET2, RNF11, RNPS1, RPL11, RPL19, RPL27, RPL37, RPL37A, RPRD2, RPS11, RPS13, RPS18, RPS2, RPS21, RPS25, RPS27L, RPS4Y1, RPS5, RPS7,
RWDD1, S100A10, SARAF, SATB1, SCD5, SCG2, SCG5, SDCBP, SEC31A, SEC61B, SEC62, SELENOF, SELENOW, SERINC5, SERPINH1, SH3BGRL3, SH3BP4, SHLD2, SIDT2, SIK1, SLC12A5, SLC17A6, SLC30A1, SLC35E1, SLC38A2,
SLC5A3, SLC7A5, SLC9A6, SLCO4A1, SNAP25, SNRPG, SNURF, SNX3, SOD1, SORL1, SPG21, SRGN, SRP14, SRP9, SRSF3, SST, ST13, STMN4, STUB1, STXBP1, SULT1A1, SULT1A4, SUMO2, SV2A, TAC1,
TAGLN3, TBCA, TCEAL2, TCEAL4, TCEAL9, TMBIM4, TMEM123, TMEM165, TMEM59, TOMM6, TOMM7, TPPP3, TRMT112, TRMT5, TSPAN13, TSPYL1, TSPYL4, TUBA1A, TUBB2B, TXNL1, UBA3, UBB, UBC, UBE2NL, UBQLN4,
UFM1, UGP2, UQCR11, UQCRH, USP11, USP32P2, USP34, USP48, USP6, VAMP1, VDAC3, VPS35, VWF, WASF1, WDR45B, WDR47, WDR7, WDR82, XPO1, YPEL5, YWHAB, YWHAE, ZDHHC11, ZEB1, ZIC1,
ZMPSTE24, ZNF106, ZNF160, ZNF189, ZNF611, ZNF706, ZNF721, ZNF91

Down-regulated or lower (167):
MT1X, RPS3A, DDAH1, HNRNPA1P10, HSD17B4, RPL41, SGK1, ZCCHC24, NDRG1, APLNR, RPL4, MAL, CRYAB, RPS24, PLP1, FAM107A, TMSB10, TRAK2, NEFM, RHOA, TPT1, FGF1, APLP1, RPL3, MAP1B,
GPM6B, ACTG1, KIF5C, SHTN1, PTMAP5, CRH, RPS12, RYR3, GPR37, PTMA, EFHD1, RPS15, FTL, FAM171A1, ACTA2, FTH1P5, RTN3, IDI1, METRN, PADI2, S100B, PTGDS, SEPTIN7, CAMLG, NACA,
RPL13A, QDPR, RPS27A, SPOCK1, RTN4, RASSF2, HIGD1A, LDHB, SLC14A1, TNFRSF21, RPL32, DYNC1LI2, VOPP1, SCD, MYH11, RPL28, TF, GPX3, TTR, PPIA, HBB, RPS29, STARD7, MYL9, RPS6,
CFL1, MAP4, TUBA1C, HADHB, RPLP1, FAT1, TUBB4A, PAQR6, EEF1A1P9, DSTN, EEF1A1, PLEKHB1, ZFYVE16, MOBP, RPS27, RPL34, SLC1A3, LPAR1, RPL27A, SEPTIN2, NISCH, PIP4K2A, TBC1D12, DAAM2, RPL7A,
BEX3, MARCKSL1, LGALS1, PMP2, PTPRO, DHCR24, SYNM, RPL21, RPS26, TAGLN, UBA52, B2M, MT1H, GDF1, MYLK, DDHD2, DBNDD2, DPYSL2, RPSA, SCRN1, PEA15, RPS23, TUBA1B, RPL30, SPP1,
APOD, HTRA1, ALDOC, GJA1, GMFB, SPARCL1, SETD3, RPL9, SDC4, ITM2C, OSBPL1A, SPARC, ACTB, MT2A, RAC1, CALM2, FGFR3, ADIPOR2, MORF4L1, RPL5, ACSBG1, RHOB, AQP1, RPS4X, C14orf132,
ANP32B, TSPAN8, HBA1, AHNAK, HNRNPA1, MBP, RPL23A, PKP4, PEBP1, TMSB4X, GPRC5B, FTH1, PMP22, H3-3B, PRDX1, ACTG2, GFAP

Study: GSE19587
